CRCGN015_MCF10A_48H:F23
Homo sapiens, Harmonizome dataset Carcinogenome Chemical Perturbation Carcinogenicity Signatures

1h-1,2,3-benzotriazole 33.61 um perturbation at 48 h in MCF10A (Carcinogenome)

Set type: small molecule perturbation
Association: gene-small molecule perturbation associations by differential expression of gene following small molecule perturbation
Measurement: gene expression by L1000 assay

Increased expression (2):
- SNX11 (sorting nexin 11)
- MAST2 (microtubule associated serine/threonine kinase 2)

Decreased expression (7):
PIK3C2B, VIM, CDKN1B, S100A8, YME1L1, ABI1, ZNF248
